# BRD-K57282030_JW-7-24-1_MCF7_3_h_3.33_um

Organism: Homo sapiens
Source: Harmonizome dataset LINCS L1000 CMAP Signatures of Differentially Expressed Genes for Small Molecules
Set type: small molecule perturbation
Association: gene-small molecule associations by differential expression of gene following small molecule perturbation
Measurement: gene expression by L1000 assay

Increased expression (37):
FN1, CHI3L1, ZBED2, IGFBP5, NPC2, LDLR, CD38, SPARCL1, SAT1, GSAP, AKAP12, DDIT4, EPCAM, GADD45B, TFPI2, AQP9, EPS8, KYNU, SCYL3, CCNB1IP1, SLC19A2, ALDH1A1, THBS2, RGS2, MMP9,
PLAU, EGR1, IL1R2, CBLB, NRIP1, MAN1A1, TSC22D3, KRT15, GTPBP8, GCLC, FEZ2, CXCL9

Decreased expression (34):
- 1060P11.3
- ABLIM1 (actin binding LIM protein 1)
- AQP3 (aquaporin 3 (Gill blood group))
- ATF5 (activating transcription factor 5)
- C2CD2 (C2 calcium dependent domain containing 2)
- C6orf62 (chromosome 6 open reading frame 62)
- CCR7 (C-C motif chemokine receptor 7)
- CEBPA (CCAAT enhancer binding protein alpha)
- DEGS1 (delta 4-desaturase, sphingolipid 1)
- EPHA3 (EPH receptor A3)
- GATA2 (GATA binding protein 2)
- GHR (growth hormone receptor)
- HOXB6 (homeobox B6)
- HOXC6 (homeobox C6)
- ID1 (inhibitor of DNA binding 1)
- ID3 (inhibitor of DNA binding 3)
- IFIT1 (interferon induced protein with tetratricopeptide repeats 1)
- ISG15 (ISG15 ubiquitin like modifier)
- KLF4 (KLF transcription factor 4)
- LCP1 (lymphocyte cytosolic protein 1)
- LGALS3BP (galectin 3 binding protein)
- LRRN3 (leucine rich repeat neuronal 3)
- MAGEA1 (MAGE family member A1)
- RPS11 (ribosomal protein S11)
- RRS1 (regulator of ribosome synthesis 1)
- RTN2 (reticulon 2)
- S100A7 (S100 calcium binding protein A7)
- SDC2 (syndecan 2)
- SRGN (serglycin)
- TNNC1 (troponin C1, slow skeletal and cardiac type)
- TPM1 (tropomyosin 1)
- UCP2 (uncoupling protein 2)
- UGT2B17 (UDP glucuronosyltransferase family 2 member B17)
- ZEB1 (zinc finger E-box binding homeobox 1)
